Gene set: BRD-K93443135_6-(3,5-dimethylisoxazol-4-yl)quinazolin-4(3H)-one 0033-034_A375_6.0_h_10.0_um
Species: Homo sapiens
Database: Harmonizome dataset LINCS L1000 CMAP Signatures of Differentially Expressed Genes for Small Molecules
Set type: small molecule perturbation
Association: gene-small molecule associations by differential expression of gene following small molecule perturbation
Measurement: gene expression by L1000 assay

Increased expression (100):
SCGB2A1, GSTA1, TMOD1, RARRES1, LAMA3, MAN1A1, AUTS2, SLPI, COL6A3, ADH1B, ADIRF, SORL1, ALDOB, LTF, CADM1, PAPSS2, MMP9, GARRE1, FOLR1, FKBP1A, COX7A1, RRAD, TACSTD2, TM4SF1, GOLGA8A,
DNMBP, TSPYL5, TTN, ADO, IGFBP5, ABCA8, TRPS1, RORA, TBX3, UCP2, GULP1, PEG3, IGF1, NUP210, PRR15L, HERC6, PCOLCE2, TIAM1, ALDH1A1, CLIC5, MB, ALDH3A1, ENPP2, ID2, RRAGD,
LPAR1, TRIM38, ANO10, SORBS2, CLU, DLK1, TNNC1, GMDS, PRSS2, REG3A, IL1R2, CYP4B1, 1060P11.3, NDUFB8, IL13RA1, KLHL41, CH25H, UPK1B, PALMD, HNRNPL, TPPP3, ZBTB16, LUM, GABRP, LMCD1,
IRS1, COL18A1, CDH1, PLAGL1, IL1R1, COL4A5, H2BC8, TCIM, AKAP13, DKK1, TFF3, MPO, KRT15, MICB, NEB, CARMIL1, IGFBP4, RFTN1, SERPINA1, SLN, G6PD, F3, MYH2, ZNF331, DCLRE1C

Decreased expression (85):
HSPH1, SGK1, ANXA1, CA2, RGS2, MRPL22, EMP3, PIN1, DNAJA1, BCHE, H3-3B, TLK2, PLAT, SNX10, VCAN, MOK, HSPA1A, TRIM44, FMR1, CHAC1, SLC35F2, RPS6KA1, PDHX, EIF2S2, SLC39A6,
CALD1, SARS1, FAM3C, ENO1, SRSF5, ACSL3, CIAPIN1, ALDH1A3, UBE2S, NRIP1, LY6E, BAD, TNFRSF10B, LOXL2, SPRY2, PRNP, IFRD2, ZFP36L1, CCNB1, GAS1, SCAND1, GBP1, RHOC, MAFF, UTP14A,
AEBP1, NRIP3, DNAJA3, HSPA9, SSRP1, SLC5A3, PSIP1, STIP1, HOXD1, PWP1, TMSB15A, RNH1, EIF5A, MRPS30, WARS1, NOSIP, RND3, LEF1, EIF5, PPP2R5E, MRPS2, KLF4, SUPV3L1, SPARC, TMEM176B,
TRAPPC3, SLC16A1, AKR1B1, ERGIC3, GPX1, TIMP3, UFM1, CDCA4, CD58, NPTX2
